Gene set: Methotrexate-27 mg/kg in Corn Oil-Rat-Kidney-1d
Species: Rattus norvegicus
Database: Enrichr library DrugMatrix
Set type: genes differentially expressed in rat or human cells and tissues after a compound
Resource: https://ntp.niehs.nih.gov/drugmatrix/

Up-regulated or higher (393):
Fhl1, Tceal8, Gk, Mgst1, Mpst, RGD1564906, Nme2, Mtss1, Cotl1, Grhpr, Arf4, Fyttd1, Ibsp, Zfp36l1, Ctsh, Vdr, Tprkb, Dstn, Fbp1, Degs1, Acaa2, Guk1, Ran, Eci3, Lamtor2,
Pts, Cyb5a, Rab5if, Kctd9, Vamp4, Baz1b, Atp6v1h, Sertad1, Tmbim6, Tpd52l2, Serpina3c, Mrps30, Churc1, Slc27a2, Slc25a30, C5h1orf210, Araf, Herpud1, Pabir1, Ppp2cb, Fmo3, Rps17, Sod1, Rfwd3, Inhbe,
Defb1, Rbm39, Ndufb7, Mrpl27, Idh3a, Xylb, Slc2a5, Atp6v1f, Sult1a1, Rsl1d1, Tmem50a, Auh, Rps3a, Rpl35a, Cmbl, Proc, Atp5po, Ybx1, Bri3, Ren, Ethe1, Stard10, Fam162a, Rps5, Rps8,
Alb, Umod, Grpel1, Atp5f1d, Fgf9, Gpx3, Uap1l1, Sccpdh, Ivns1abp, Tepsin, Sdhb, Sod2, Prlr, Sesn1, Trpm7, Trir, Ndufb8, Gpc4, Lamp2, Vps51, Samm50, Chdh, Pkib, Spag9, Fibp,
Immt, Ak4, Cox7a2l, Perp, Glb1, Pecr, Nit2, Mrpl18, Ndufs6, Hmga2, Rtl8a, Fars2, Atp5pb, Cltrn, Gclm, Kmt2b, Fh, Ncbp1, Pth2r, Nptxr, Wbp2, Gamt, Rpsa, Hdip1, Sarnp,
Dmgdh, Pxmp2, Crtap, Krt7, Calb1, Hddc3, Ewsr1, Dpp7, Sult1c2a, Ndufs7, Ak3, Enpep, Ggh, Tff3, Mrps28, Chd1l, Fmc1, Crym, Nat8f3, Rps6, Ppcs, Ivd, Hadh, Psmb4, Sec23b,
Palm2akap2, Ptcd3, Rbp1, Ndel1, Gnpnat1, Chpt1, Nop10, Cct2, Washc3, Mmp2, Zfp638, Farsb, Rpl10, Stmn1, Uqcrc2, Timm8a1, Rmdn1, Trappc6a, Ubac2, Egf, Atp2b1, Iah1, Tmed2, Nprl2, Pld2,
Emc3, Fth1, C1h11orf58, Use1, Gatad1, Rida, Adora3, Mrpl43, Lyz2, Stradb, Hrg, Rpl6, Cryz, Amfr, Cert1, Ldhb, Luc7l2, Rpl23, Dnaja2, Retreg1, Tomm20, Tmem150a, Rfk, Nr1h3, Mtarc2,
Aif1, Ndufv2, Snrpb, Bdh2, Wbp1l, Id2, Wdr1, Tmem51, Sephs1, Cstb, Smim26, Ddx1, Pdcd2, Clta, Tsc22d1, Rps11, Psenen, Plaat3, Ssna1, Hibadh, Mrps35, Manf, Rpl29, Arl8b, Plekhb2,
Bckdhb, Mdh2, Ifrd1, Ca2, Nlrp6, Gsr, Tmem252, Cd63, Slc7a9, Pgap6, Dgkg, Hspa5, UGT1A6, Fam20c, Pck1, Rreb1, Tpt1, Chchd3, Kti12, Npc2, Vkorc1, Tns1, Slc25a10, Atp6v0e2, Skic8,
Psme2, Edf1, Gsta2, Echs1, Cela1, Fahd2a, Ctbs, Foxa3, Slco1a1, Tgoln2, Ccn2, Copb2, Fbxo22, Rpl39, Atp5mf, Hacl1, Pdcd6ip, Etfb, Zc3h15-ps3, Ehhadh, Mrfap1, Adhfe1, Eif3h, Txndc12, Apoa1,
Fam120a, Slc22a1, Src, Hp, Ezr, Shmt2, Cib1, Pgcka1, Ctsl, Cdv3l1, C7h8orf82, Nlgn2, Gadd45gip1, Pklr, Wsb2, Lypla1, Suclg1, Mrpl28, Ndfip1, Gsta3, Slc22a2, Capn15, Klk1b3, Fxyd2, Dnttip2,
Apoe, Idh3g, Ndufb11, Qki, Selenoh, Purb, Vps29, Gc, Pfdn2, Kmo, Psat1, Hprt1, Ndufs2, Prodh1, G0s2, Eef2, Kdelr2, Nherf1, Cfl1, Comt, Mtch2, Ephx1, Aldh6a1, Fbl, Ldaf1,
Spp2, Ankrd13c, Tst, Smad5, Cyp2e1, Dusp11, Cdc42, Rps7-ps20, Tspan1, Vegfa, Thnsl2, Naxe, LOC103690178, Acsl4, Mif, Rpl32, Ndufa5, Napa, Tacr1, Akr1a1, Rnasek, Cisd3, Prdx1, Atp5f1c, Tarbp2,
Sar1b, Glod5, Hmgb1, Mgp, Acta2, Hsd17b10, Ccs, Uqcrh, Ghdc, Zfp746, Fbxo9, Hspe1, Scn4a, Os9, Dynll2, As3mt, Lrpap1, Lyplal1, Atp5mc1, Eps8, Rab11a, Cand1, Bcl7c, Aspa, Psma2,
Mgat4b, Med1, Rps20, RGD1565889, Slc25a45, Atp5f1a, Psma4, Pkd2, Galnt2, Cdc50a, Hnmt, Snrnp200, Psma1, Slc15a1, Popdc2, Decr1, Fuca1, Sox18

Down-regulated or lower (207):
Nr2f6 S100a4 Atp5mc3 Pmvk Ephx2 Cnppd1 Tmt1a Nap1l4 Map4k3 Tubb4b Papss1 Col4a5 Selenof C13h1orf115 Fads1 Gars1 Tprg1l Txn1 Slc22a12 H1f0 Maf1 Cx3cl1 Pacc1 Hnrnpm Dus1l
Psmb10 Pnrc1 Efr3a Babam2 LOC690109 C17h6orf62-ps1 Lamtor1 Ctbp1 L1cam Zfand6 Lamp1 Cth Rbbp7 Copa Cops4 Ndrg1 Clk4 Tmem14c Atrnl1 Eef1b2 Atp1b1 Emc10 Oplah Dcxr Kmt5a
Cxxc5 Pccb Dusp2 Clcnka Tmem256 Rhoc Smagp Tgm2 Sdcbp Gstp1 Mbd3 Anp32e Mrps23 Eif5 Osgin1 Tubb5 Rack1 Ankmy2 Btbd1 Fbln5 Mrps33 Dhrs1 Tyrobp Sparc Flna
Abhd14b Bckdk Tcp1 Actl6a C18h18orf32 Nid2 Slc19a1 Tmpo Slco1a8 Slc6a18 Tln1 Mrps24 Gatm Snw1 Tmem176a G6pc1 Rap1gap Rere Wls Nek7 Srsf5 Manba Tsen34 Prkra Sostdc1
Glul Sdhd Nedd4 Agrn Micos10 Hk1 Ppp1r1a Park7 Wdr83os Dram2 Gstt3 Prph Kgd4 Vdac2 Tspan3 Gclc Slc4a4 Pkig Adam15 Nrep Upb1 Mpc1 Alas2 Eln Tmed7
Anpep Hao2 Rps15 Atp5mc2 Psph Apcs Hbs1l Bkgd Txnip RT1-Da Folr1 Tmem50b Skap2 Cpeb4 Hcfc1r1 Cisd1 Plcg1 Pah Ermp1 Rnf10 Adi1 Dnpep Sptbn1 Kcna2 Cyp4a8
Galnt11 Tjp1 Rab17 Acy1 Slc17a5 Snx3 S100a16 Tmem126a Cul3 Stip1 Pyroxd2 Psme1 Scamp2 Maf S100a1 Acsm2 Sypl1 Sf3b2 Mal2 Ctdsp1 Slc3a1 Cdk11bl1 Ankrd17 Agxt2 Spon1
Igfbp5 Serp1 Psmb7 Pnpla2 Phb2 Nedd8 Ltbp4 Nfib Coa5 Bmal1 Retsat Epcam Arhgef12 Tmlhe Nsmaf Rnpep Myh9 Selenop Rps19 Pfdn1 Osbpl9 Tuba1b Acadm Stmp1 Eif4g2
Psmd2 Cggbp1 Thada Cycs P4hb Ap2m1 Ldha
